Organism: Homo sapiens
Source: Harmonizome dataset LINCS L1000 CMAP Chemical Perturbation Consensus Signatures
Set type: small molecule perturbation
Association: gene-small molecule associations by differential expression of gene following small molecule perturbation
Measurement: gene expression by L1000 assay

Increased expression (2):
- TXNRD1 (thioredoxin reductase 1)
- AKR1B10 (aldo-keto reductase family 1 member B10)

Gene list: beta-naphthoflavone
An extended flavonoid resulting from the formal fusion of a benzene ring with the f side of flavone. (Chemical Entities of Biological Interest Ontology, CHEBI_77013)
